Organism: Homo sapiens
Source: Harmonizome dataset Tahoe Therapeutics Tahoe 100M Perturbation Atlas
Set type: drug perturbation
Association: gene-drug perturbation associations by differential expression of gene following drug perturbation
Measurement: gene expression by RNA-seq

Increased expression (100):
- ERRFI1 (ERBB receptor feedback inhibitor 1)
- SERPINE1 (serpin family E member 1)
- FNDC3B (fibronectin type III domain containing 3B)
- ENO1 (enolase 1)
- RALGAPA2 (Ral GTPase activating protein catalytic subunit alpha 2)
- DSPP (dentin sialophosphoprotein)
- APOB (apolipoprotein B)
- C3 (complement C3)
- PLOD2 (procollagen-lysine,2-oxoglutarate 5-dioxygenase 2)
- TF (transferrin)
- GBE1 (1,4-alpha-glucan branching enzyme 1)
- DTNA (dystrobrevin alpha)
- AFDN (afadin, adherens junction formation factor)
- DCBLD2 (discoidin, CUB and LCCL domain containing 2)
- LRRTM4 (leucine rich repeat transmembrane neuronal 4)
- ROBO1 (roundabout guidance receptor 1)
- PTPRM (protein tyrosine phosphatase receptor type M)
- EIF3A (eukaryotic translation initiation factor 3 subunit A)
- PUM2 (pumilio RNA binding family member 2)
- RERE (arginine-glutamic acid dipeptide repeats)
- GRK3 (G protein-coupled receptor kinase 3)
- ACSL4 (acyl-CoA synthetase long chain family member 4)
- FHIP1A (FHF complex subunit HOOK interacting protein 1A)
- SAMD4A (sterile alpha motif domain containing 4A)
- SLC41A2 (solute carrier family 41 member 2)
- DDIT4 (DNA damage inducible transcript 4)
- ZNF292 (zinc finger protein 292)
- FMNL2 (formin like 2)
- PSME4 (proteasome activator subunit 4)
- WNK1 (WNK lysine deficient protein kinase 1)
- ELL2 (elongation factor for RNA polymerase II 2)
- QKI (QKI, KH domain containing RNA binding)
- ASPH (aspartate beta-hydroxylase)
- MAN1A1 (mannosidase alpha class 1A member 1)
- MTUS1 (microtubule associated scaffold protein 1)
- NEDD4L (NEDD4 like E3 ubiquitin protein ligase)
- DST (dystonin)
- SPTBN1 (spectrin beta, non-erythrocytic 1)
- PLIN2 (perilipin 2)
- MACF1 (microtubule actin crosslinking factor 1)
- HIVEP2 (HIVEP zinc finger 2)
- AKAP12 (A-kinase anchoring protein 12)
- PRELID2 (PRELI domain containing 2)
- HELZ (helicase with zinc finger)
- P4HA1 (prolyl 4-hydroxylase subunit alpha 1)
- EXT1 (exostosin glycosyltransferase 1)
- ANKRD12 (ankyrin repeat domain 12)
- RPS3 (ribosomal protein S3)
- MYO1B (myosin IB)
- RAB1A (RAB1A, member RAS oncogene family)
- KDM3A (lysine demethylase 3A)
- RAPGEF6 (Rap guanine nucleotide exchange factor 6)
- SLC7A2 (solute carrier family 7 member 2)
- RAPGEF1 (Rap guanine nucleotide exchange factor 1)
- BNIP3 (BCL2 interacting protein 3)
- PTBP3 (polypyrimidine tract binding protein 3)
- PHYHIPL (phytanoyl-CoA 2-hydroxylase interacting protein like)
- FAM13A (family with sequence similarity 13 member A)
- KIAA1217 (KIAA1217)
- WWC2 (WW and C2 domain containing 2)
- H1-0 (H1.0 linker histone)
- WDFY2 (WD repeat and FYVE domain containing 2)
- CEMIP2 (cell migration inducing hyaluronidase 2)
- USP47 (ubiquitin specific peptidase 47)
- PPP2R2A (protein phosphatase 2 regulatory subunit Balpha)
- SESTD1 (SEC14 and spectrin domain containing 1)
- CALD1 (caldesmon 1)
- TOP1 (DNA topoisomerase I)
- INSIG2 (insulin induced gene 2)
- KIF1B (kinesin family member 1B)
- NBAS (NBAS subunit of NRZ tethering complex)
- CDK19 (cyclin dependent kinase 19)
- TNRC6B (trinucleotide repeat containing adaptor 6B)
- DOCK4 (dedicator of cytokinesis 4)
- TGFBI (transforming growth factor beta induced)
- PHF3 (PHD finger protein 3)
- LRRC1 (leucine rich repeat containing 1)
- MALT1 (MALT1 paracaspase)
- ID2 (inhibitor of DNA binding 2)
- DARS1 (aspartyl-tRNA synthetase 1)
- WSB1 (WD repeat and SOCS box containing 1)
- RPS2 (ribosomal protein S2)
- PTK2 (protein tyrosine kinase 2)
- KDM4C (lysine demethylase 4C)
- DLG1 (discs large MAGUK scaffold protein 1)
- RPL3 (ribosomal protein L3)
- CDK8 (cyclin dependent kinase 8)
- ARHGAP21 (Rho GTPase activating protein 21)
- MXI1 (MAX interactor 1, dimerization protein)
- ABAT (4-aminobutyrate aminotransferase)
- MIMS1 (mitochondrial inner membrane structural 1)
- EGLN1 (egl-9 family hypoxia inducible factor 1)
- GPAM (glycerol-3-phosphate acyltransferase, mitochondrial)
- TRIM26 (tripartite motif containing 26)
- ARID2 (AT-rich interaction domain 2)
- ACTR3 (actin related protein 3)
- SYBU (syntabulin)
- MALRD1 (MAM and LDL receptor class A domain containing 1)
- ATP2B1 (ATPase plasma membrane Ca2+ transporting 1)
- MAP3K2 (mitogen-activated protein kinase kinase kinase 2)

Decreased expression (100):
- IGF2 (insulin like growth factor 2)
- SERPINA1 (serpin family A member 1)
- IGFBP1 (insulin like growth factor binding protein 1)
- SERPINA3 (serpin family A member 3)
- LOC112694756 (uncharaterized LOC112694756)
- SLC38A2 (solute carrier family 38 member 2)
- PABPC1 (poly(A) binding protein cytoplasmic 1)
- PLCB1 (phospholipase C beta 1)
- FARP1 (FERM, ARH/RhoGEF and pleckstrin domain protein 1)
- RPS6 (ribosomal protein S6)
- TIMP1 (TIMP metallopeptidase inhibitor 1)
- EGR1 (early growth response 1)
- NKD1 (NKD inhibitor of Wnt signaling pathway 1)
- RPL38 (ribosomal protein L38)
- ROCK2 (Rho associated coiled-coil containing protein kinase 2)
- APOA2 (apolipoprotein A2)
- EEF2 (eukaryotic translation elongation factor 2)
- PDLIM5 (PDZ and LIM domain 5)
- TNFSF14 (TNF superfamily member 14)
- ICAM1 (intercellular adhesion molecule 1)
- GAPDH (glyceraldehyde-3-phosphate dehydrogenase)
- A2M (alpha-2-macroglobulin)
- RPL23 (ribosomal protein L23)
- FOXP1 (forkhead box P1)
- AGO2 (argonaute RISC catalytic component 2)
- MT2A (metallothionein 2A)
- TMSB10 (thymosin beta 10)
- SRRM2 (serine/arginine repetitive matrix 2)
- HSP90AA1 (heat shock protein 90 alpha family class A member 1)
- RPS4X (ribosomal protein S4 X-linked)
- LDHA (lactate dehydrogenase A)
- DDX5 (DEAD-box helicase 5)
- MCL1 (MCL1 apoptosis regulator, BCL2 family member)
- MBNL2 (muscleblind like splicing regulator 2)
- UBASH3B (ubiquitin associated and SH3 domain containing B)
- PEG3 (paternally expressed 3)
- ITFG1 (integrin alpha FG-GAP repeat containing 1)
- RPLP0 (ribosomal protein lateral stalk subunit P0)
- RPL28 (ribosomal protein L28)
- RPL34 (ribosomal protein L34)
- RPL35A (ribosomal protein L35a)
- HMGA1 (high mobility group AT-hook 1)
- RBM25 (RNA binding motif protein 25)
- RNF213 (ring finger protein 213)
- SHB (SH2 domain containing adaptor protein B)
- DHRS2 (dehydrogenase/reductase 2)
- MT1X (metallothionein 1X)
- TAPBP (TAP binding protein)
- ESF1 (ESF1 nucleolar pre-rRNA processing protein)
- KPNB1 (karyopherin subunit beta 1)
- GNB1 (G protein subunit beta 1)
- RPLP1 (ribosomal protein lateral stalk subunit P1)
- CAP1 (cyclase associated actin cytoskeleton regulatory protein 1)
- SMYD3 (SET and MYND domain containing 3)
- GSE1 (Gse1 coiled-coil protein)
- UBC (ubiquitin C)
- HIF1A (hypoxia inducible factor 1 subunit alpha)
- LCN2 (lipocalin 2)
- AHSG (alpha 2-HS glycoprotein)
- EEPD1 (endonuclease/exonuclease/phosphatase family domain containing 1)
- RPS27A (ribosomal protein S27a)
- IL32 (interleukin 32)
- CFB (complement factor B)
- AK1 (adenylate kinase 1)
- CPEB4 (cytoplasmic polyadenylation element binding protein 4)
- PPIG (peptidylprolyl isomerase G)
- FBF1 (Fas binding factor 1)
- BSG (basigin (Ok blood group))
- AMBP (alpha-1-microglobulin/bikunin precursor)
- LUC7L3 (LUC7 like 3 pre-mRNA splicing factor)
- DLC1 (DLC1 Rho GTPase activating protein)
- TIMP2 (TIMP metallopeptidase inhibitor 2)
- UBB (ubiquitin B)
- SMAD3 (SMAD family member 3)
- RAB22A (RAB22A, member RAS oncogene family)
- RPS5 (ribosomal protein S5)
- B2M (beta-2-microglobulin)
- ZFAND3 (zinc finger AN1-type containing 3)
- ABTB3 (ankyrin repeat and BTB domain containing 3)
- ECE1 (endothelin converting enzyme 1)
- ZNF207 (zinc finger protein 207)
- RPL5 (ribosomal protein L5)
- BRD2 (bromodomain containing 2)
- FTL (ferritin light chain)
- EPHA2 (EPH receptor A2)
- SKIL (SKI like proto-oncogene)
- HLA-B (major histocompatibility complex, class I, B)
- RPL31 (ribosomal protein L31)
- RPL37 (ribosomal protein L37)
- ITCH (itchy E3 ubiquitin protein ligase)
- BCL2L1 (BCL2 like 1)
- ZSWIM5 (zinc finger SWIM-type containing 5)
- POTEF (POTE ankyrin domain family member F)
- DDX18 (DEAD-box helicase 18)
- SBNO1 (strawberry notch homolog 1)
- TRIP12 (thyroid hormone receptor interactor 12)
- EIF3H (eukaryotic translation initiation factor 3 subunit H)
- USP34 (ubiquitin specific peptidase 34)
- PHF14 (PHD finger protein 14)
- SPRED2 (sprouty related EVH1 domain containing 2)

Gene set: Verapamil_HepG2/C3A
Verapamil perturbation in HepG2/C3A cell line (Tahoe Therapeutics)
